Set: CPC007 A375 24H-psh 023-10.0
Species: Homo sapiens
Database: Enrichr library LINCS L1000 Chem Pert
Set type: genes differentially expressed after treatment with a drug or compound
Resource: https://clue.io/

Up-regulated or higher (43):
PPP2R5D, HTR2C, CD40, SLC27A3, BTF3P11, C2CD2, BTD, ACOX1, TANC2, IMPDH1, ITCH, DDX28, BMP8A, DECR2, ZRSR2, ITGB5, AASS, ZNHIT1, IMPG1, PPP1R14B, ALDH3A2, AMACR, ZSCAN12, AKT1, BRCA1,
ZPBP, DYRK2, ATXN2L, DKFZP434A062, CEP97, NALF2, ASRGL1, ATP6V0C, SPINK2, KDM3A, KLF3-AS1, NUBP2, AMOT, ITPR1, ZNF839, ZYX, LAMA2, BRD3OS

Down-regulated or lower (45):
ACO2, ADCY2, ALDH7A1, ANO1, ANO2, APLNR, ARFRP1, ATF7IP, ATG3, ATP8B2, C1QB, CACNA1I, CASKIN2, CD8B, CDC14B, CEP68, CLIP1, CLU, CMPK1, CNOT8, COL10A1, COL19A1, CPNE3, CRB1, DDR2,
DENR, EID1, ENPP1, ENSA, ETHE1, EYA2, GBE1, GSDME, HBS1L, HLA-DRA, IFI44L, IGF1R, INPP1, MIA2, NPR2, PLXND1, PPID, PPP2R5D, PTPN13, TMEM230
